# MKNK1 knockdown 96h HT29

Organism: Homo sapiens
Source: Enrichr library L1000 Kinase and GPCR Perturbations
Set type: genes differentially expressed after knockdown, knockout, mutation or overexpression of the named gene
Resource: https://clue.io/

Up-regulated or higher (300):
AATF, ACAD10, ACAT1, ACTR5, ADAMTSL2, ADRA2B, ADSL, ADSS2, AHSA1, AKAP11, ALX4, APIP, APOC4, APOL3, APOL5, AQR, ASTE1, ASTN1, ATF5, ATP5PF, AVIL, AVPI1, B4GALT7, BCAM, BCAS1,
BCL2L14, BDKRB2, BHLHE41, BIN3-IT1, BIRC2, BLK, BRD4, BTNL3, C14orf93, C3orf36, CAB39L, CABP5, CACTIN, CAPN10, CAPN5, CARD9, CCDC33, CCL16, CD209, CD300C, CD58, CDCP1, CDH17, CDK5, CDKL1,
CELSR3, CFAP45, CFAP74, CFP, CHRM4, CLCNKB, CLMN, CNP, COA3, COA7, CORIN, CR1, CRYBG2, CYBC1, CYLC2, CYP2A7P1, CZIB, DDR1-DT, DDX23, DEAF1, DEF8, DHX16, DLK2, DMXL1, DNAJC15,
DRC3, DTYMK, DUS2, DVL2, EBNA1BP2, EDA, EGOT, EID1, EIF3H, ELP5, ENO1, EPN3, EPX, ETV3, EVI5, EXOSC5, EXTL2, FAM131B, FAM168B, FAM174B, FARS2, FGF21, FGF22, FGF7, FLJ20712,
FOXD2, FTSJ1, FXN, GABRB2, GADD45GIP1, GALR1, GALR3, GAPDH, GBX2, GFER, GGPS1, GNAT3, GPR173, GPR31, GPR39, GPR68, GSTZ1, GTPBP4, GUCY2C, H2BC13, HARS1, HARS2, HCLS1, HEPH, HEXA,
HK3, HLCS, HLX, HNRNPH3, HOXB8, IFT56, IGHG1, IL15, IL19, IL33R, IL5RA, IL9, IMPG2, INSL6, IPO4, IQCH, ITGB3BP, KCND1, KCNH4, KCNJ9, KDM4B, KIF3A, KIR2DL1, KLHL11, KLHL7,
KLK14, KRT16, KRTAP5-9, LAMA2, LAPTM4A, LIPE, LMCD1, LOC100130741, LOC145678, LRTM1, LSM12, LTA, LUZP1, LZTS1, MAG, MAP2K5, MAPKAPK5-AS1, MARCHF3, MARCKS, MAST4, MC2R, MC3R, MCPH1, MED27, MED7,
MEPE, MGAT5, MMP17, MOB3B, MTMR10, MTMR8, MYBBP1A, MYCL, MYLK, MYO1C, NAGLU, NAV3, NDUFA10, NDUFA7, NIPAL2, NOP56, NPFFR1, NR5A1, NUDT13, NUDT7, NUP155, NUP160, NUP37, NUP62, NYX,
OR5I1, OR6A2, OSGEP, P3H1, PABPC1, PAX1, PCDHB6, PCDHGA9, PCSK2, PFAS, PHACTR4, PIK3C3, PIN4, PKD1L1-AS1, PLEC, POU6F2, PPA1, PPAN, PPFIBP2, PSME2, RAB27B, RAP1GAP, RAPGEF2, RDH14, REXO4,
RNF13, RPL10, RPL23A, RPS15, RPS16, RRP8, S100G, SAP30L-AS1, SARS2, SCRG1, SEC24D, SEMA7A, SHARPIN, SHH, SIGLEC7, SIGMAR1, SIRT5, SLC10A1, SLC11A1, SLC12A2, SLC2A4, SLC35F5, SLC39A4, SMIM2, SNIP1,
SNX3, SOCS7, SOX1, SOX30, SPMAP2, SPR, SPTBN1, SRSF8, SSX7, STAM2, STAT5A, STXBP5L, SUSD5, SYT12, TAAR2, TAPBP, TAPBPL, TBC1D29P, TCOF1, TEAD4, TEX10, THUMPD2, TLR6, TMED9, TMOD2,
TNFAIP2, TNKS2, TPCN1, TPT1, TRAPPC4, TRGV5, TRIT1, TSKS, TTC12, TTLL12, TUBB1, TUBG2, TWNK, U2AF1, UBE2W, ULK4, VPS37B, XCR1, XRCC4, YIF1B, ZCCHC4, ZNF277, ZNF287, ZNF3, ZNF460

Down-regulated or lower (300):
ABHD10, ABO, ACAD8, ACTR8, ADCY1, ADCY9, ADGRG1, ADIPOR2, ADRA2C, ADRM1, AFM, AGAP2, AGER, ALPL, AMBRA1, ANKRD2, ANKRD34C, ANKS1B, APBB1, APC2, ARHGAP45, ARL3, ASIC2, ASIP, ATP6V0D1,
ATP6V1G2, ATP7A, AVL9, B4GALT6, BABAM1, BACE1, BET1L, BID, BLOC1S1, BRCA2, BUB1, C10orf88, C9orf40, CA8, CACNB1, CCDC181, CCDC25, CD180, CD3G, CDCA3, CDIP1, CDKN2B, CGRRF1, CHD3, CHEK1,
CHRD, CHTOP, CLCN1, CLCN7, CLEC4M, CNNM4, COPG1, COPS7B, COX6A1, COXFA4, CRK, CROCCP2, CRYGC, CSNK2A1, CSRNP3, CTDP1, CYP2R1, CYRIB, CYTH3, DAB1, DDB2, DDX17, DENND4B, DGKZ, DLG3,
DUSP26, DUX4L8, EOLA2, ERC2-IT1, ERLIN2, ERVMER34-1, ESYT1, F2RL3, FBP2, FBXW4, FOXL1, FUBP3, GABPB1-IT1, GABRA6, GAD1, GAST, GFOD3P, GGA2, GIPR, GNAI2, GNAI3, GOLGA2P5, GPR20, GRAMD1C, GRIK1,
GRIN2B, GRIN2C, H2BC11, H2BC15, HADH, HAP1, HAUS3, HCFC1, HECTD3, HES2, HIP1, HIPK3, HNRNPH1, HNRNPUL1, HSPA8, ICAM1, IDUA, IFNA17, IFNA6, IFT20, IFT38, ING4, IRS4, KCNG2, KCNK10,
KIF11, KIN, KLHL1, KRT8, KRT84, KRT9, LAMB2, LCAT, LCOR, LMF2, LOC100130331, LOC100287483, LRRC14, LRRC36, LTB4R2, MAD2L1, MADCAM1, MADD, MAFK, MAGEB4, MAP2, MAP3K12, MAT2A, MBL1P, MDM2,
MEG3, MEX3D, MFGE8, MMP24, MOCS1, MPP3, MRE11, MRM2, MRPL44, MT1G, MT1HL1, MTMR9, MYL12A, MYL6, NALF2, NDUFV2, NEU2, NFU1, NKX2-8, NME6, NPY2R, NR2C1, NSD2, NTN3, NUDCD3,
NUP93, OCLM, OLAH, ORM1, OS9, PAM, PBRM1, PCDHA2, PCDHA5, PDGFB, PDPR, PDX1, PHF20, PHLDB1, PI4KB, PLCD1, PNLIP, POLR2I, POLR2J4, PRDM12, PRMT2, PRR14, PRSS12, PRSS22, PTS,
RAB5B, RBCK1, RBM15B, RFXAP, RGS12, RGS3, RGS9, RHBDD3, RIF1, RINT1, RIPOR1, RITA1, RNGTT, RORA, RPL19, RPS20, RRN3, SBF1, SCAMP1, SCAMP4, SCAND2P, SEC14L1, SERPIND1, SERTAD2, SFI1,
SGK2, SGSH, SH3YL1, SLC12A4, SLC26A4, SLC35A2, SLC35B1, SLC38A12, SLC39A6, SLC67A2, SLC75A1, SLC7A10, SMAD6, SMYD2, SNHG20, SNPH, SOAT2, SORBS1, SPACA1, SPATA31C2, SPRED2, SREK1IP1, STAU1, STK25, STUB1,
STX2, STX3, SUZ12, TAFAZZIN, TBC1D10B, TECPR2, TEDAR, THRA, TLE1, TLE2, TM2D1, TMEM115, TMEM132A, TMEM50A, TNNI3K, TRIM17, TRIP13, TRMT9B, TRPV1, UBA6, UBXN6, UCP3, UPB1, USP11, USP25,
USP47, USP49, VPS4B, VSX1, WDCP, WDR26, WNT4, WSCD1, YAF2, YES1, YIPF5, ZBED4, ZBTB6, ZFAND6, ZFP37, ZKSCAN1, ZKSCAN5, ZMYM4, ZNF556, ZNF79, ZNRF4, ZSCAN32, ZSWIM8, ZW10, ZZEF1
